CPC004 HA1E 24H-mitotane-10.0
Homo sapiens, Enrichr library LINCS L1000 Chem Pert

Set type: genes differentially expressed after treatment with a drug or compound
Resource: https://clue.io/

Up-regulated or higher (20):
- MVP (major vault protein)
- PTPRF (protein tyrosine phosphatase receptor type F)
- RUVBL1 (RuvB like AAA ATPase 1)
- GATA3 (GATA binding protein 3)
- ADAM23 (ADAM metallopeptidase domain 23)
- ATP6V0E1 (ATPase H+ transporting V0 subunit e1)
- HPCAL4 (hippocalcin like 4)
- FGFR2 (fibroblast growth factor receptor 2)
- HOXB9 (homeobox B9)
- NUBP2 (NUBP iron-sulfur cluster assembly factor 2, cytosolic)
- ANK2 (ankyrin 2)
- ATP8B2 (ATPase phospholipid transporting 8B2)
- DLEC1 (DLEC1 cilia and flagella associated protein)
- BMP8A (bone morphogenetic protein 8a)
- DICER1 (dicer 1, ribonuclease III)
- PPP2R5A (protein phosphatase 2 regulatory subunit B'alpha)
- ITCH (itchy E3 ubiquitin protein ligase)
- ARIH1 (ariadne RBR E3 ubiquitin protein ligase 1)
- HTR3A (5-hydroxytryptamine receptor 3A)
- APOE (apolipoprotein E)

Down-regulated or lower (38):
- AKT1 (AKT serine/threonine kinase 1)
- AOX1 (aldehyde oxidase 1)
- AP3D1 (adaptor related protein complex 3 subunit delta 1)
- APOOL (apolipoprotein O like)
- ASPN (asporin)
- ATF7IP (activating transcription factor 7 interacting protein)
- ATP2B3 (ATPase plasma membrane Ca2+ transporting 3)
- ATP6V0A1 (ATPase H+ transporting V0 subunit a1)
- BIRC3 (baculoviral IAP repeat containing 3)
- BUB1 (BUB1 mitotic checkpoint serine/threonine kinase)
- CBFA2T2 (CBFA2/RUNX1 partner transcriptional co-repressor 2)
- CD320 (CD320 molecule)
- CDC14B (cell division cycle 14B)
- CLTA (clathrin light chain A)
- COX7C (cytochrome c oxidase subunit 7C)
- CYP2A7P1 (cytochrome P450 family 2 subfamily A member 7 pseudogene 1)
- DBI (diazepam binding inhibitor, acyl-CoA binding protein)
- DCAF11 (DDB1 and CUL4 associated factor 11)
- DDX4 (DEAD-box helicase 4)
- DHRS7 (dehydrogenase/reductase 7)
- ENPP1 (ectonucleotide pyrophosphatase/phosphodiesterase 1)
- FSTL3 (follistatin like 3)
- GNAI3 (G protein subunit alpha i3)
- GUF1 (GTP binding elongation factor GUF1)
- HAVCR1 (hepatitis A virus cellular receptor 1)
- HTT (huntingtin)
- IL17RC (interleukin 17 receptor C)
- JPT2 (Jupiter microtubule associated homolog 2)
- LAMB4 (laminin subunit beta 4)
- NAXD (NAD(P)HX dehydratase)
- NKAPD1 (NKAP domain containing 1)
- NOTCH1 (notch receptor 1)
- NPR2 (natriuretic peptide receptor 2)
- RGS9 (regulator of G protein signaling 9)
- STAMBP (STAM binding protein)
- TBC1D1 (TBC1 domain family member 1)
- TSKU (tsukushi, small leucine rich proteoglycan)
- XBP1 (X-box binding protein 1)
